Organism: Homo sapiens
Source: Enrichr library LINCS L1000 Chem Pert
Set type: genes differentially expressed after treatment with a drug or compound
Resource: https://clue.io/

Up-regulated or higher (102):
- PNMA2 (PNMA family member 2)
- CDC40 (cell division cycle 40)
- STUM (stum, mechanosensory transduction mediator homolog)
- ADH5 (alcohol dehydrogenase 5 (class III), chi polypeptide)
- RBM15B (RNA binding motif protein 15B)
- FAM135A (family with sequence similarity 135 member A)
- CAPZA2 (capping actin protein of muscle Z-line subunit alpha 2)
- HLF (HLF transcription factor, PAR bZIP family member)
- PCDH7 (protocadherin 7)
- ERLIN1 (ER lipid raft associated 1)
- KAT2B (lysine acetyltransferase 2B)
- GHR (growth hormone receptor)
- ADCY2 (adenylate cyclase 2)
- CPD (carboxypeptidase D)
- JPT2 (Jupiter microtubule associated homolog 2)
- DUSP5 (dual specificity phosphatase 5)
- DGCR11 (DiGeorge syndrome critical region gene 11)
- BIRC2 (baculoviral IAP repeat containing 2)
- GADD45B (growth arrest and DNA damage inducible beta)
- JMJD7 (jumonji domain containing 7)
- RHOV (ras homolog family member V)
- UBQLN2 (ubiquilin 2)
- EPS8L1 (EPS8 signaling adaptor L1)
- KDM4A (lysine demethylase 4A)
- HOMER2 (homer scaffold protein 2)
- ATP11A (ATPase phospholipid transporting 11A)
- UTP14A (UTP14A small subunit processome component)
- NFATC3 (nuclear factor of activated T cells 3)
- HDAC6 (histone deacetylase 6)
- EIF6 (eukaryotic translation initiation factor 6)
- FGA (fibrinogen alpha chain)
- CCR9 (C-C motif chemokine receptor 9)
- MNAT1 (MNAT1 component of CDK activating kinase)
- ASRGL1 (asparaginase and isoaspartyl peptidase 1)
- TANK (TRAF family member associated NFKB activator)
- CDC42EP1 (CDC42 effector protein 1)
- ASGR2 (asialoglycoprotein receptor 2)
- CEP76 (centrosomal protein 76)
- CA4 (carbonic anhydrase 4)
- CDH17 (cadherin 17)
- FLJ42627 (uncharacterized LOC645644)
- C1QB (complement C1q B chain)
- TCERG1 (transcription elongation regulator 1)
- ABCA4 (ATP binding cassette subfamily A member 4)
- ACSF2 (acyl-CoA synthetase family member 2)
- HNF4G (hepatocyte nuclear factor 4 gamma)
- LAP3 (leucine aminopeptidase 3)
- REEP5 (receptor accessory protein 5)
- VWA7 (von Willebrand factor A domain containing 7)
- FBXL12 (F-box and leucine rich repeat protein 12)
- XK (X-linked Kx blood group antigen, Kell and VPS13A binding protein)
- UBE2C (ubiquitin conjugating enzyme E2 C)
- DYNC2LI1 (dynein cytoplasmic 2 light intermediate chain 1)
- PRAF2 (PRA1 domain family member 2)
- OR2B2 (olfactory receptor family 2 subfamily B member 2)
- FBXO9 (F-box protein 9)
- SORBS3 (sorbin and SH3 domain containing 3)
- PAX4 (paired box 4)
- DDIT4 (DNA damage inducible transcript 4)
- AK2 (adenylate kinase 2)
- COL10A1 (collagen type X alpha 1 chain)
- IVNS1ABP (influenza virus NS1A binding protein)
- FAM149B1 (family with sequence similarity 149 member B1)
- CD44 (CD44 molecule (IN blood group))
- CDH3 (cadherin 3)
- APMAP (adipocyte plasma membrane associated protein)
- STX1A (syntaxin 1A)
- DCAF10 (DDB1 and CUL4 associated factor 10)
- MPIG6B (megakaryocyte and platelet inhibitory receptor G6b)
- C1QA (complement C1q A chain)
- NALF1 (NALCN channel auxiliary factor 1)
- KCNF1 (potassium voltage-gated channel modifier subfamily F member 1)
- APC2 (APC regulator of Wnt signaling pathway 2)
- TIMCC (TIM double twin CX3C motif chaperone)
- PLCE1 (phospholipase C epsilon 1)
- HNRNPAB (heterogeneous nuclear ribonucleoprotein A/B)
- CDHR1 (cadherin related family member 1)
- LRRC14 (leucine rich repeat containing 14)
- KIF5C (kinesin family member 5C)
- FOXC2 (forkhead box C2)
- GTF2H3 (general transcription factor IIH subunit 3)
- CCL25 (C-C motif chemokine ligand 25)
- ARHGEF3 (Rho guanine nucleotide exchange factor 3)
- TCP11L1 (t-complex 11 like 1)
- NRG1 (neuregulin 1)
- TLCD3A (TLC domain containing 3A)
- SH3BP5 (SH3 domain binding protein 5)
- CEP72 (centrosomal protein 72)
- NKAPD1 (NKAP domain containing 1)
- AP2S1 (adaptor related protein complex 2 subunit sigma 1)
- APOE (apolipoprotein E)
- AKR1B1 (aldo-keto reductase family 1 member B)
- HEMK1 (HemK methyltransferase 1, mitochondrial release factors N(5)-glutamine)
- C5 (complement C5)
- NPY (neuropeptide Y)
- TRIM13 (tripartite motif containing 13)
- ATP5F1D (ATP synthase F1 subunit delta)
- CDC14B (cell division cycle 14B)
- BCLAF1 (BCL2 associated transcription factor 1)
- HSD17B11 (hydroxysteroid 17-beta dehydrogenase 11)
- CARMIL1 (capping protein regulator and myosin 1 linker 1)
- CBLL1 (Cbl proto-oncogene like 1)

Down-regulated or lower (33):
AAGAB ANKRD2 ASGR1 ATP6V0A2 CACFD1 CASP3 CENPC CHIC2 CHL1 CHRNG COPB2 CRB1 DAXX DCAF7 EGFR EIF1 EML3 GBX1 GOLGB1 HROB HSPH1 LPGAT1 LSR MAPKAPK2 MELK
MYL9 OXCT1 PLCB3 PSMD10 RECK RPN1 STAT5B TNFRSF4

Gene set: CPC012 HT29 6H-BRD-K61717269-10.0
